Gene list: Tucidinostat_NCI-H2122
Species: Homo sapiens
Database: Harmonizome dataset Tahoe Therapeutics Tahoe 100M Perturbation Atlas
Description: Tucidinostat perturbation in NCI-H2122 cell line (Tahoe Therapeutics)
Set type: drug perturbation
Association: gene-drug perturbation associations by differential expression of gene following drug perturbation
Measurement: gene expression by RNA-seq

Increased expression (100):
PDE4D, KYNU, MYO1E, EFNA5, EZR, MAST4, ASPH, AKAP13, TMTC2, PARD3, ZC3HAV1, SLC7A11, EXOC4, AFF1, GRAMD1B, FRY, DOCK5, IQGAP1, CATSPERB, CMIP, DSPP, ITGA6, SAMD4A, PPP3CA, FOXP1,
GSK3B, MBD5, AHNAK, MYO5A, GPCPD1, DYNC2I1, NCOA3, GPRC5A, ARHGAP32, MPRIP, LIMS1, STXBP5, RAD51B, ABLIM1, INTS6, MACC1, BMAL2, MCL1, BAZ1A, FGD6, MYH9, SIPA1L1, GOLGB1, ITCH, NSD2,
NFAT5, SRPK2, SLCO1B3, PATJ, TBC1D22A, PELI2, FAT1, NABP1, FOXK1, GCNT3, WWTR1, SMOC1, VCL, VMP1, AKR1C2, N4BP1, HERC1, PTPRG, ABCC3, NF1, ZSWIM6, OSMR, EPAS1, LRBA, RIMS2,
RNF217, MRPS35, CCL5, CTBP2, MYOF, SH3KBP1, MB21D2, PRSS23, HNRNPD, VGLL3, CDK12, BPTF, FBXO34, SUPT6H, SEMA4B, RALGAPA2, DDX60, KIZ, NBEA, IFIT2, STRN3, SMAD3, SEC24D, MYO5B, NBEAL1

Decreased expression (100):
FN1, HSP90AA1, GAPDH, NDRG1, IGFBP3, HSP90B1, HSPA5, KRT17, VIM, RPL35A, HSP90AB1, ACTG1, FTL, RPS6, LDHA, TMSB10, AKAP12, FTH1, RPLP1, CEACAM5, HECTD1, RPL26, ADAMTS6, ZNF292, FAM13A,
SERPINE1, TPT1, GBE1, MXD1, LAMC2, ADAM9, ADM, RPL37A, FBXO11, PABPC1, CEACAM6, ERO1A, TXNRD1, KCNMA1, RPS8, IER3, KDM5B, JMJD1C, RACK1, RPL12, SFTPA2, MMP1, RUNX1, GOLGA4, HERC4,
CD44, ITGB1, UGCG, HMGA2, ATOSA, RPL23, HLA-B, STC1, RPS16, PTMA, ABI1, S100A10, DTNA, SQSTM1, RPS20, RPS29, DUSP10, RPL5, RPL37, RIOK3, ABHD17C, RND3, RRBP1, ANXA1, ARID4B,
SOX4, MT2A, KDM3A, BASP1, DIAPH2, RTN4, ANKRD12, ITPR1, SPDYA, BRAF, PLOD2, RPL28, RPL8, ZMYND8, OGA, EMP1, HILPDA, MTUS1, P4HA1, RPS6KA3, FNDC3B, SLC38A1, MAPK8, MMAB, ELF2
